Gene set: MCF7 IVOSIDENIB 1ΜM 24H
Species: Homo sapiens
Database: Enrichr library Sciplex Drug Perturbation Signatures 2025
Set type: genes differentially expressed after treatment with a drug or compound
Resource: https://jaspar.elixir.no/

Up-regulated or higher (499):
CAP1 XPO1 ZNF710 AKT1S1 DIP2A MYL12B MED13 PTPN1 HSPB1 ICA1L VCP RPS3A SLC7A2 ZNF609 IQGAP1 LDOC1 BCAS3 PATJ GSK3B ACTG1 SERINC5 TMBIM6 ACAD10 PBX1 APBB2
KNTC1 DUSP16 LARP4B CCT6A TMEM135 CHD6 GPRC5A ATRX KPNB1 MED4 GATA3 PRRC2C FUT8 RNF115 RSF1 LOC112694756 USP1 SLC39A6 ADNP REST GALNT6 SETD7 RALGPS2 VPS53 TTC3
RBMX POLD3 TPR DOCK1 SIVA1 MAP3K20 SKIL PRKDC STK39 TOP2B COMMD10 KHDRBS1 PIK3C2A STAG2 HSPD1 TRIM33 SRRM2 MCFD2 SNF8 HSP90AA1 DMWD PKN2 PARD6B CDH18 SPG21
MUSK FOXK2 SFXN1 MDK CUL4B PPP6R3 NUCKS1 BAG3 SIK2 ACTN4 PCCA WDR33 TRIP4 SYTL5 RBM10 NEBL MTREX FAF1 SESTD1 CTNND2 WDR47 ZC3H13 CALU RARS1 ZBTB37
RBM15 ATP9A TUBGCP3 CHD4 CLDN3 UTRN MCM7 FAM193A DSPP STK24 AGO2 COBLL1 CEP104 SETX ANKRD23 RPL36A WDR54 STAM2 SLC39A9 APPBP2 DNM1L GAREM1 CLEC16A KNL1 NRIP1
SF3B3 ERCC4 SYDE2 KHSRP MARVELD2 MGA NIPBL PARD3B SYAP1 EPN2 IWS1 CHCHD2 ATG14 PSMA5 ZKSCAN1 SPTLC2 HELZ HID1 PCLO CIP2A PRICKLE2 FANCC SERF2 WWP2 PTBP3
POTEF TMEM245 SSBP2 NRF1 SEC16A TTC39A GALNT15 PRKRIP1 H3-3B DOCK5 VPS4B TOB2 YY1 MYCBP2 GBE1 LNPEP SET FMN1 TMEM223 HNRNPC INPP4B REV3L TUBA1C STRN3 CIZ1
NR2F2 ABL1 PPFIA1 ZNF638 DHX40 RAD21 TENT4B DUT TK1 SERPINA2 HNRNPL PTMA SLC35F5 EMSY FBXW4 XBP1 SPG11 ZMYM2 KLHL28 RAB35 TNPO3 THSD4 FNBP4 FAM174B SPPL3
SETD2 SMIM14 RAB22A BMP5 TOP1 TBL1XR1 VMP1 DOCK6 WIPF1 RBBP6 ASAP1 DSCAM SACK1B CTSD RAB3GAP1 NCOA2 MCM4 WDR20 SS18 EIF5B H1-3 EIF3H PABPC1 MAP4 DPYD
BAZ2B POGZ SYTL2 SCUBE2 RABEP1 NCAM2 MAPDA FBXO34 ESYT2 ENOX2 DDX24 CYB5D2 SMG1 RBFOX2 PPM1G EIF4A3 SIN3A TBL1X KLF6 ATOSA UBE2R2 SSBP3 SIL1 OSBPL8 SYNRG
GNA13 BAZ1B CNPY2 ZFHX3 DNMT3A EPS15L1 ERP44 CCNL1 SLC24A3 CEACAM6 PUM3 KRT80 RAB30 UBR4 UBL3 RPL5 SYNE2 PDXK EHMT1 PTPN14 USP8 ANKRD11 RASGRP1 TUT7 IQCN
MFSD8 THADA MTDH CDK19 SLF2 H2AZ2 EXOC6 AKAP9 PRKAR1B PRP4K MED13L UBR5 SPIRE1 ANKRD50 PHIP PRR14L KMT2E ATP2B1 NT5C2 ADAMTS19 CCND1 HEATR6 MARVELD3 EEIG1 AHCYL2
NBEA CTCF NR3C1 OXR1 KYNU XPNPEP3 ZNF791 COX8A CPA6 MFHAS1 EHMT2 BZW2 CSDE1 ELK4 ANAPC7 TRAF3 THRAP3 N4BP2 FIGN YAF2 CYFIP1 MAP3K5 ZNF148 FAT1 HNRNPU
LSG1 CD24 TRAPPC9 GNA12 TMEM161B QRICH1 ZFP36L1 STAU1 CAMK2N1 ZBTB7A ZNF43 MAP2K1 AMBRA1 TBC1D9 TTC17 CLTC ABHD11 CREBBP BTRC NPM1 PIK3R1 SMARCD2 OGT DSTN PRRC2B
ROBO1 AFG2A TNPO1 BRWD1 TMEM167A TNRC6A SMAD3 GOLGB1 TGIF1 TOM1L2 USP9X TMEM150C PSEN1 ZRANB3 MBNL1 RBM3 GOLGA3 EIF4G1 EFNA5 NDUFS4 NCKAP5 EPHA4 ARSG ATG7 RBMS1
MYO1E AEBP2 CTNND1 CDV3 CLIP1 TOB1 ARHGAP12 PRDX1 UBE2G1 MED23 RAD23B NCOR2 TUG1 IARS1 CBFA2T3 SLC38A1 SERBP1 GSPT1 SLC19A1 SCAPER YIPF2 TRIP11 DDX27 ARID1B RNASE7
TNRC6B TRIQK ATP6V1D PBLD SECISBP2L SCAMP1 BPTF CWF19L1 ARTN LSM14A ENSA THBS1 CMBL PLXND1 RAB31 PTK2 HIBCH DNMT1 RDX CEP128 SORCS1 PRRT3 ARID2 SRSF4 GNB1
DDX5 MED15 TPM4 TMCO1 OSBPL10 TCP1 CHD7 CLU MGMT INPP5B CRIM1 EARS2 GPATCH8 MSH3 COPS2 FANCA TASOR2 SLC25A25 KATNIP HS3ST3A1 PXDN SH2B1 SLC12A9 VSIG10 EZH2
HSP90B1 SHISA9 FDPS PTPRF MYO9A HOMER1 TRIM37 RUNX1 OTUD4 PIGN LLGL2 VHL ST8SIA4 RPSA GMPS SPTSSB RHOA FBF1 ATP8B1 IGF2R NFE2L2 ARFGEF1 FANCI GYS1 KCMF1
ARSD HS6ST3 WAC SRFBP1 BCAS1 ZDHHC3 TMEM164 TCFL5 HMGN1 TMC4 COX4I1 CDR2 DCAF5 KLHDC10 SMIM44 TUBB BICD1 GREB1 TAOK1 RALGPS1 CTNNA1 LCORL CTTN SNX29

Down-regulated or lower (499):
NRCAM, GRN, LRP1B, USP42, GPX4, OLA1, PERP, RHOBTB3, DDHD1, PPIB, BLTP3B, SYT7, TRPS1, PLCB1, APRT, FLNA, PFN1, GLG1, FNBP1, TMCC1, USP14, MEF2A, LGALS3BP, GRIK5, MACROD1,
BBLN, EIF2AK2, ATP1A4, SUN1, TP53RK, NOS1AP, PLEC, GPR157, JARID2, SLC43A2, AGR2, GLI3, TSC22D1, TCF7L1, TRA2A, NUP98, PALLD, TPX2, RPL37A, RNF216, ABHD12, SVIL, RPL28, ADRM1, STT3B,
BTAF1, LARGE1, STMN1, STAT1, CALCR, RPL13A, ADCY1, CYRIB, ANKRD13C, YIPF4, UBE4B, STARD10, SCD, MYO5A, GFRA1, RPL29, TUBD1, YY1AP1, LMAN2, PPDPF, PRDM2, INTS8, ZNF789, ARL6IP6, MED12,
RPL34, MACROD2, SKIC3, PKM, TMEM178B, MYH9, RTN4, ZHX2, RPL3, CARMIL1, AGFG1, UBR2, SLC44A1, PRXL2A, TIGAR, ZNF431, ARHGAP44, RPL12, NF1, TET3, BAZ1A, HNRNPA1, TNPO2, RPL30, ZNF83,
CRACD, THRB, TMSB10, NSD1, PDS5B, PDS5A, RPL8, AVL9, VKORC1L1, DNAJC11, RPL4, TMEM65, SIPA1L1, TAF15, CD59, TENM3, TLK2, VPS35L, TEAD1, ITGB1, GALNT10, ELOB, PRELID1, PPP2R2D, SEC61A1,
SEC11A, SNX4, SEMA3C, SDF4, PIK3CB, PTPRJ, XXYLT1, CLDN4, AHNAK, LONRF2, RPS25, PHF21A, HM13, KLHL22, SND1, FAM222B, SASH1, SDK1, CAPZB, STC2, PDIA6, CRADD, FXYD3, ERGIC3, INTS2,
CLINT1, GRHL2, PPM1E, PRKCE, SNX30, FREM2, DPM1, EPB41, BMPR2, ABCC5, TRERF1, CAPN8, ADAM10, RPL31, NALF1, VAV2, NDUFS1, MICU1, HNRNPF, RPS12, RPLP2, RAI1, GPC1, KANSL1, UGDH,
SRPK2, RGS3, GCN1, RPL18, ZCCHC10, BICRAL, ABCA12, WWC1, RPL35A, NARS2, WWP1, TPD52, DLGAP3, UBE2E2, P4HB, TCF7L2, GNPDA1, ANAPC16, LNX2, NAA15, PPP1R13B, EPS15, SBF2, PHLPP2, DENND1B,
ANK3, SAMD4B, STRBP, LPP, PAFAH1B2, EMP2, UBTD2, PCED1B, OTUD7B, CDK6, AFDN, PPIP5K2, TMX1, MTMR12, CENPP, NOTCH3, LY6E, DST, RB1CC1, SMG7, RPLP0, MBOAT1, SARS2, PTPRG, JAK2,
COMMD1, CCDC148, NMD3, MACO1, ADAR, SPATA13, PIGT, PKIB, PARP4, KAZN, ATL3, NEDD8, RFC3, CDC27, CANX, ILRUN, DHCR7, KIF3B, LAPTM4B, RNF41, SETBP1, AP2S1, ELOF1, PCGF6, MSL2,
TASP1, VKORC1, GPHN, IPO9, CSNK2A2, ATRNL1, PRKCA, VAC14, MKLN1, ANKIB1, SLC38A2, MON2, DAZAP2, CDC42BPA, RFX7, SNX6, CCDC47, GFPT1, RTN3, MAPKAP1, CDIN1, RAB6A, FLNB, IGFBP4, ARPC2,
ANKS1A, GLUL, PIP5K1A, ISG15, MPG, MRPL13, DNAJC1, HECTD1, SMARCA5, ABHD2, NUMB, EVL, SYNJ2BP, MAP4K4, EIF4B, PUM2, FAM193B, RPS24, KEAP1, RBM6, TOM1L1, BEND7, SPTAN1, RPS29, S100A10,
MLLT3, TRIM28, BCAP31, UVRAG, KANK2, CRIP2, CDC50A, NBEAL1, TAPBP, RARS2, HMCN1, NPRL3, MEGF9, FAXDC2, NHERF1, HLA-E, RPS17, MBD5, PSMD2, CLIC4, CD2AP, R3HDM1, PTPN18, IFITM3, CD63,
GPBP1, SON, CYBA, DAAM1, MYL12A, MTA3, AKAP8L, SFXN2, KDM3B, SGCG, PRLR, ATIC, UPF1, RNASEK, YWHAZ, RERG, OST4, TMEM41B, SUMF1, RPS11, SNX17, COX5A, RNF138, IGFBP5, GNAQ,
DCPH1, RNASE3, TNKS2, HACD3, CENPB, IDH2, GNGT1, SGPP1, UBE2M, VPS36, CA4, RPL39, TPD52L2, TFF1, PTGES3, UBE2L3, PARD3, CLASP1, BCL2, MSI2, TMEM64, RAB33B, PRRC2A, DNMBP, MED12L,
DNASE1L1, FOXO3, KRIT1, DCAF7, CATSPERB, NT5C3A, NAALADL2, HNRNPR, CST3, MACF1, TCF12, USP37, NCAPD2, PIGL, FCHSD2, UBR1, FRMD5, MAST4, WDFY3, BCAS2, MYO5C, CADPS2, ESR1, EPHA6, TANC2,
MECR, PSPC1, B4GALT1, PKD1, RPLP1, KRT8, MON1B, CPEB3, RPS27A, REPS1, VPS72, PTPN13, ITGB4, SETD3, BMP7, TAF4, KAT6B, WWOX, BICDL1, ATP6AP1, RPS5, RNF213, RPL37, RPL23A, DCDC2,
GFOD1, FBP1, PKP4, LRBA, SLC38A10, AHI1, UBE2K, LRRFIP2, RNF168, DNAJB6, NHSL1, CCDC7, PBX3, MARCHF5, WASF2, ZRANB1, FLOT2, NDUFAF6, CD9, IMMT, SYT1, SYT12, PRKAR2A, ENOSF1, CCDC170,
LMX1B, GNAI3, IGF1R, SPINT2, FOXO1, RPS9, MYBL1, ARHGEF11, ATL2, DIAPH1, HEATR5B, MASTL, BSG, NCOA3, MDM2, INTS6, ZDHHC12, EEIG2, MKI67, MAN1A2, LGALS3, XIAP, MYO16, RPL26, PFKL,
ERBB4, KLHL25, MALRD1, NRDC, SMARCA4, ARRB1, NFATC2, NSMCE2, MIS18BP1, TMPRSS4, STX5, CAMK2D, PTPRK, RPS21, FOXP1, LIN52, CENPN, RGS6, GPHRA, NPC1, PTMS, TLK1, CAMK2G, MYDGF
